Organism: Homo sapiens
Source: Harmonizome dataset LINCS L1000 CMAP Chemical Perturbation Consensus Signatures
Set type: small molecule perturbation
Association: gene-small molecule associations by differential expression of gene following small molecule perturbation
Measurement: gene expression by L1000 assay

Increased expression (193):
TIMM9, LINC01565, GOLT1B, SMAD3, SNUPN, RWDD2B, SNAPC5, KHNYN, POLR3C, TRIM29, LSM6, TMEM185B, TNFRSF9, LAMB3, KYNU, SKI, PTGES, HYI, LAMC2, LCMT2, SLC24A1, IGF1R, AIMP2, DKK1, LOX,
PRELP, MED7, GSTO1, PMS2P5, DNAJB12, ALDH3A1, SMAD2, AGMAT, PSMA4, SFN, EFEMP1, SMS, ZBED1, SOCS2, WDR43, RRP7A, CFH, F7, FBXO40, WTAP, STEAP4, CCDC6, ZDHHC4, CSTF1, MSMB,
KRT5, TRAF3, GEMIN6, INSL4, TSKU, MYL5, FBXO22, MCUR1, BICC1, AHNAK2, MRTFB, CTPS2, CSTA, LTBP2, RDH14, CDK16, ACADL, WFDC2, PTGIS, IL5RA, SLC66A2, IL1R1, S100A13, SPIDR, BABAM2,
NNMT, ACVR1, PDGFRL, TMEM208, IFNGR2, AARS1, CCN4, PDE1A, PTPRU, ST20, KATNBL1, AP5S1, KRT17, PRRX1, SNRPG, RFPL2, SCGB1A1, CACNA1S, SDC4, PEX10, PHF11, CUTC, RHOQ, AKR1C1, EGR1,
METTL1, S100A2, KLHDC4, PARP3, DNASE1L1, NFU1, PRDX4, RMND5B, WDR41, DDRGK1, TLK1, KRT15, COL16A1, APOLD1, ABCA5, C1orf56, STAMBP, PF4, SLC35H1, RBMX, C5, F5, IFI35, CYP1B1, PLXNB1,
FCER1A, NOP14, ZNF33B, MRPL52, KRT4, DSE, FOXC1, BBIP1, MMP13, SLC12A7, ABCC4, DECR1, AKR1C2, ERH, GSTM5, MGMT, SINHCAF, P3H4, RMDN1, MTG1, NXT1, FHIP2B, ZFAND1, KRABD4, PPBP,
GSDME, BCAS3, CDC73, PAK1IP1, YIPF2, PRSS22, ROBO1, NHP2, OBP2A, DRAM1, FAHD2A, COA3, MCMBP, BHLHE40, TAOK1, PANK2, ITGA2B, NBN, SUMO3, CYP7B1, GCNT3, PDLIM1, SLC44A4, CHMP6, SYTL2,
ITGBL1, DCUN1D1, NAB1, TECPR2, HACL2, MLH3, DKK4, SHOX, TMEM268, POMZP3, VTN, ATIC, AGA, ACOT9, TSPAN1, TEX264, NDST2, PDCD2

Decreased expression (174):
ATP5F1B TEX2 KCNN3 HDHD5 MAN2A1 PRKACB HELZ VAMP1 TOB1 TUT4 EIF4H PEG3 NRXN3 CEP104 CAMK2G PI4KA DDX25 CREG1 LRRC59 SF3B1 CCT2 ITM2C WDR45B PUM1 TNRC6B
RSRC2 RNF11 DMWD PRUNE2 PPP6R3 ACO2 VPS8 COPA ENPP2 NCAPG2 CNR1 KCTD5 AHCTF1 KIF5B SOSTDC1 PTCH1 PPP2R5B HSP90AB1 MAPRE1 GFOD2 CDR2L GPBP1L1 HGF ANKS1B HIPK1
ANKS1A NDUFB4 SERINC1 NAP1L3 COPB2 UGT2B17 ELMO2 RNF114 ZNF667 TARDBP PLCL1 IL17RA COTL1 KIDINS220 ASTN1 CNGB1 YWHAH MTUS2 COX8A FGF9 SIRT4 TOR1B CADPS GNS SENP5
CITED2 SUPT4H1 HIF3A SLC25A5 AP3B1 PYCR1 IGF2R NAGA GNG3 TSPAN7 SH2B3 KDM4C MAST2 GNA11 ARHGAP25 GLS2 YBX1 MBTPS1 FOXL2 KNTC1 SDC3 ITFG1 SPATA6L PRDM4 MEG3
SAFB2 FKBP15 PCDH17 CLEC4M DHX9 SSBP3 TNPO3 KIF20A ZNF573 DYSF PDE6D LAIR1 APLP1 AKTIP NRXN1 PBX3 DDX3X DMPK SLITRK3 BRD2 NAP1L2 RAB3GAP1 KDR UBR2 MYO1C
ITGAL NTRK1 MAOA PRPSAP1 LILRB5 MAST1 ABLIM3 SCPEP1 MVB12B MED1 COX6C LDB1 UBXN7 GCG FRYL ADAMTS7 CCNA1 IK TPX2 CD81 ZFAND5 KCNB1 FAM53C SLC1A1 FH
CSPG5 IMMT POU1F1 PITPNM1 ELOA MCM2 STAB2 PPIA CADM3 ZFC3H1 CALB2 CFAP20 RAB6A MYL6 COPB1 YES1 CHGB SRPK3 DAP3 C2CD2L BSDC1 TAF7 CSH1 FNBP1L

Set: BRD-K45265701
